Set: CRCGN013_HEPG2_24H:D13
Species: Homo sapiens
Database: Harmonizome dataset Carcinogenome Chemical Perturbation Carcinogenicity Signatures
Description: dimethyl terephthalate 40.4 um perturbation at 24 h in HEPG2 (Carcinogenome)
Set type: small molecule perturbation
Association: gene-small molecule perturbation associations by differential expression of gene following small molecule perturbation
Measurement: gene expression by L1000 assay

Increased expression (24):
- LCN2 (lipocalin 2)
- NOTCH1 (notch receptor 1)
- CIAO3 (cytosolic iron-sulfur assembly component 3)
- STIMATE (STIM activating enhancer)
- ANO1 (anoctamin 1)
- SFTPB (surfactant protein B)
- IKZF1 (IKAROS family zinc finger 1)
- TBP (TATA-box binding protein)
- RRS1 (regulator of ribosome synthesis 1)
- STAP2 (signal transducing adaptor family member 2)
- GPER1 (G protein-coupled estrogen receptor 1)
- SIRT3 (sirtuin 3)
- PIP4K2B (phosphatidylinositol-5-phosphate 4-kinase type 2 beta)
- PLSCR1 (phospholipid scramblase 1)
- ADAT1 (adenosine deaminase tRNA specific 1)
- STXBP2 (syntaxin binding protein 2)
- CCL2 (C-C motif chemokine ligand 2)
- HLA-DRA (major histocompatibility complex, class II, DR alpha)
- H1-0 (H1.0 linker histone)
- VGLL4 (vestigial like family member 4)
- GPATCH8 (G-patch domain containing 8)
- JADE2 (jade family PHD finger 2)
- DOC2B (double C2 domain beta)
- EFCAB14 (EF-hand calcium binding domain 14)

Decreased expression (24):
LDHD, DSG2, TSPAN4, PKIG, CCNB1, IARS2, MAPK13, ADI1, TLCD3A, TARBP1, FAIM, YME1L1, TES, TM9SF3, RAB20, TXNDC9, GET1, NVL, FAT4, VDAC1, CSF3, CAB39, ASAH1, EXT1
